Organism: Homo sapiens
Source: Enrichr library LINCS L1000 Chem Pert
Set type: genes differentially expressed after treatment with a drug or compound
Resource: https://clue.io/

Up-regulated or higher (68):
ZNF821 ATP11A ABL1 GPR12 TMEM259 BHLHE40 SLC26A1 FBXL6 TMT1A OXA1L ASRGL1 LAMB4 CBFA2T2 MATR3 SSBP2 LMO4 CHRDL1 ARHGAP28 MBNL1 DLGAP1 CCL25 DENR MTMR8 CLEC16A GZMK
CEP104 APOE EP400 CD44 NOTCH1 BATF CYP1A2 FSHB DLGAP4 GYS1 HUS1 DSG2 CDK10 APMAP HS2ST1 CACYBP TMEM258 DMWD BAX CLDN15 CLPX GABBR2 EPOR C5 AIMP2
C1orf35 RREB1 CA12 CPN2 OPRM1 ADH5 TRIM13 CLTB UBR7 CDC20 ARIH1 NAXD APLNR NUCB2 ERG28 NFIL3 MVB12B RHEB

Down-regulated or lower (28):
- CBLB (Cbl proto-oncogene B)
- HMOX1 (heme oxygenase 1)
- MPZL1 (myelin protein zero like 1)
- CUL9 (cullin 9)
- IKBKB (inhibitor of nuclear factor kappa B kinase subunit beta)
- COX7C (cytochrome c oxidase subunit 7C)
- INPP5D (inositol polyphosphate-5-phosphatase D)
- CPA2 (carboxypeptidase A2)
- CENPN (centromere protein N)
- RBKS (ribokinase)
- VPS72 (vacuolar protein sorting 72 homolog)
- FKBP4 (FKBP prolyl isomerase 4)
- WASHC3 (WASH complex subunit 3)
- PTPRK (protein tyrosine phosphatase receptor type K)
- ETS1 (ETS proto-oncogene 1, transcription factor)
- MTCL1 (microtubule crosslinking factor 1)
- BAZ2A (bromodomain adjacent to zinc finger domain 2A)
- APOOL (apolipoprotein O like)
- HERC6 (HECT and RLD domain containing E3 ubiquitin protein ligase family member 6)
- NTRK2 (neurotrophic receptor tyrosine kinase 2)
- DPP6 (dipeptidyl peptidase like 6)
- DICER1 (dicer 1, ribonuclease III)
- ZSCAN16 (zinc finger and SCAN domain containing 16)
- LPGAT1 (lysophosphatidylglycerol acyltransferase 1)
- ADRB3 (adrenoceptor beta 3)
- ZSCAN12 (zinc finger and SCAN domain containing 12)
- RETREG2 (reticulophagy regulator family member 2)
- ZYX (zyxin)

Set: CPC018 MCF7 6H-pimozide-10.0
